Gene list: CPC006 PC3 6H-mw-ras12-10.0
Species: Homo sapiens
Database: Enrichr library LINCS L1000 Chem Pert
Set type: genes differentially expressed after treatment with a drug or compound
Resource: https://clue.io/

Up-regulated or higher (156):
PKP3 GFI1 HIGD2A PPM1H UBE2C COL1A2 FAM149B1 CCDC22 ABR ESR1 ABCA4 LAP3 AK2 ARHGEF6 OLFML2B IGLV6-57 AKR1C3 ERG CCHCR1 INVS DCAF11 HOMER2 GINS3 CREB3L1 NR2F6
CLN3 MAPRE3 IDUA CRTC3 HLTF JUN CAPN10 IL27RA HAUS5 BCKDK AP1S1 STIMATE HSPH1 CCDC91 ANXA2P2 CA14 ARIH2 SMC1A NOX4 EDA HIGD1B GAPDH TJAP1 HNRNPR PKLR
RITA1 CDH3 AASS RFPL2 CPD UGDH MEAK7 NALF2 C2CD5 PHKB HCG4B C1QA CEP76 APOE TG BSPRY NUP214 PRDM16 RABL6 ERLIN1 CAPZA2 EPS8L1 C11ORF48 PRB1 WSB1
CAV2 TBC1D1 CEP97 ZNF586 NSUN6 PNOC BNC2 ATXN3 PSMF1 CNTN1 IGHM ARG1 CRYGA HNRNPD LSM5 ATG9A ATP5F1D ATAD2 CDHR1 CBLL1 HSP90B1 CNTNAP2 RGS9 VAV3 ARHGEF3
IL17RC CCDC25 WASHC3 RNF34 NREP CCL25 ADH5 FAH ICA1 APOOL PTPN22 COL1A1 DICER1 DDX31 AKAP8L DIMT1 PTK2B PAX4 CRY2 APOA1 MELK CLEC16A NCKAP1 AZGP1P1 MAP4K5
ATP1A1 CDC40 KDM4C EMC7 ATP6V1E1 PLCE1 TAF4 LOXL2 NCAPD2 PTMA DNAI2 DMWD HADHA CCND1 GPATCH1 HSD17B11 BCL10 DERA CDH6 LOXL1 MPC2 DYNC1LI2 PSME4 GCLC PHGDH
ITGB3 POLD4 TADA3 WFDC8 PROS1 EP300

Down-regulated or lower (110):
ABCG1, ACHE, ACYP2, ADCY2, ADK, AHCYL2, AIMP2, AKAP1, ALDH7A1, ALPL, AMBN, ANKHD1, ANKLE2, ANO10, ANXA5, AOAH, ARF1, ARHGAP25, ARHGDIA, ARMH3, ASB1, ATF1, ATP5PD, ATP6V1D, ATP6V1F,
BABAM2, BCAR3, BCAT1, BLMH, BLNK, BLOC1S1, BMP7, BPIFA1, BRD4, BTN3A1, C2, C2CD2, CACNA1I, CALM1, CAPNS1, CD47, CD68, CD84, CDH18, CDKL5, CLDN18, CNIH1, COBLL1, COPB2, CPNE6,
CROCCP2, CTTN, CYP2A7, CYP3A43, DAXX, DEGS1, DEPDC5, DLGAP1, DNAJB1, DPP6, DRAM1, EGFR, EID1, EIF4E2, EIF4G1, ELF1, ESRRG, FDFT1, FOXA2, FOXG1, FXR2, FXYD5, GABBR1, GABRE, GAD1,
GFPT1, GNPAT, GRK3, H2BC5, H4C4, HAMP, HESX1, HIF1AN, HNRNPH3, HROB, IL6ST, IPO13, KAT7, KIF14, KIFBP, LINC00652, LPGAT1, LSR, METRN, MRPL19, MTCL1, NRAS, OXCT1, PRY, PSME2,
RPN1, RXYLT1, SEC61A2, SLC5A6, SNTB2, STAT5B, TNFRSF4, TSR3, ZNF821, ZNF862
